LJP007 HT29 24H-dasatinib-1.11
Homo sapiens, Enrichr library LINCS L1000 Chem Pert

Set type: genes differentially expressed after treatment with a drug or compound
Resource: https://clue.io/

Up-regulated or higher (64):
- ACBD3 (acyl-CoA binding domain containing 3)
- ALDH2 (aldehyde dehydrogenase 2 family member)
- AOC1 (amine oxidase copper containing 1)
- ATF3 (activating transcription factor 3)
- ATF5 (activating transcription factor 5)
- ATP9A (ATPase phospholipid transporting 9A)
- BAMBI (BMP and activin membrane bound inhibitor)
- BASP1 (brain abundant membrane attached signal protein 1)
- BEX1 (brain expressed X-linked 1)
- BLNK (B cell linker)
- C2CD5 (C2 calcium dependent domain containing 5)
- CA12 (carbonic anhydrase 12)
- CAPG (capping actin protein, gelsolin like)
- CCND2 (cyclin D2)
- CITED2 (Cbp/p300 interacting transactivator with ED-rich tail 2)
- CLIC3 (CLIC family member 3)
- CP (ceruloplasmin)
- CX3CL1 (C-X3-C motif chemokine ligand 1)
- CYTH1 (cytohesin 1)
- DEFB1 (defensin beta 1)
- DLK1 (delta like non-canonical Notch ligand 1)
- ERBB3 (erb-b2 receptor tyrosine kinase 3)
- FOXN3 (forkhead box N3)
- FOXO4 (forkhead box O4)
- FZD2 (frizzled class receptor 2)
- GABRP (gamma-aminobutyric acid type A receptor subunit pi)
- GALNT12 (polypeptide N-acetylgalactosaminyltransferase 12)
- GPNMB (glycoprotein nmb)
- HSPB8 (heat shock protein family B (small) member 8)
- IGFBP5 (insulin like growth factor binding protein 5)
- IGSF3 (immunoglobulin superfamily member 3)
- KCNJ16 (potassium inwardly rectifying channel subfamily J member 16)
- KLF4 (KLF transcription factor 4)
- LCN2 (lipocalin 2)
- MAOB (monoamine oxidase B)
- MLPH (melanophilin)
- NEAT1 (nuclear paraspeckle assembly transcript 1)
- NUPR1 (nuclear protein 1, transcriptional regulator)
- OAS1 (2'-5'-oligoadenylate synthetase 1)
- PAX8 (paired box 8)
- PCCA (propionyl-CoA carboxylase subunit alpha)
- PDZK1IP1 (PDZK1 interacting protein 1)
- PPP1R3C (protein phosphatase 1 regulatory subunit 3C)
- PRUNE2 (prune homolog 2 with BCH domain)
- QPRT (quinolinate phosphoribosyltransferase)
- RASSF4 (Ras association domain family member 4)
- SCPEP1 (serine carboxypeptidase 1)
- SLC2A10 (solute carrier family 2 member 10)
- SLC34A2 (solute carrier family 34 member 2)
- STC1 (stanniocalcin 1)
- STS (steroid sulfatase)
- SYNE2 (spectrin repeat containing nuclear envelope protein 2)
- TCN1 (transcobalamin 1)
- TNFSF10 (TNF superfamily member 10)
- TTC3 (tetratricopeptide repeat domain 3)
- TTC39A (tetratricopeptide repeat domain 39A)
- TUBA1A (tubulin alpha 1a)
- VGLL4 (vestigial like family member 4)
- VNN1 (vanin 1)
- VTCN1 (V-set domain containing T cell activation inhibitor 1)
- WDTC1 (WD and tetratricopeptide repeats 1)
- WFDC2 (WAP four-disulfide core domain 2)
- YPEL5 (yippee like 5)
- ZNF91 (zinc finger protein 91)

Down-regulated or lower (34):
- ADIRF (adipogenesis regulatory factor)
- AREG (amphiregulin)
- AXL (AXL receptor tyrosine kinase)
- BTG3 (BTG anti-proliferation factor 3)
- CCNE2 (cyclin E2)
- CDC42 (cell division cycle 42)
- COMP (cartilage oligomeric matrix protein)
- CYTL1 (cytokine like 1)
- ENPP2 (ectonucleotide pyrophosphatase/phosphodiesterase 2)
- EREG (epiregulin)
- F12 (coagulation factor XII)
- FIS1 (fission, mitochondrial 1)
- FOSL1 (FOS like 1, AP-1 transcription factor subunit)
- GJA1 (gap junction protein alpha 1)
- GRWD1 (glutamate rich WD repeat containing 1)
- HBB (hemoglobin subunit beta)
- IFRD2 (interferon related developmental regulator 2)
- JMJD6 (jumonji domain containing 6, arginine demethylase and lysine hydroxylase)
- MALL (mal, T cell differentiation protein like)
- MCM4 (minichromosome maintenance complex component 4)
- NME1 (NME/NM23 nucleoside diphosphate kinase 1)
- PAICS (phosphoribosylaminoimidazole carboxylase and phosphoribosylaminoimidazolesuccinocarboxamide synthase)
- PARP2 (poly(ADP-ribose) polymerase 2)
- POLR1G (RNA polymerase I subunit G)
- PON3 (paraoxonase 3)
- PRKACB (protein kinase cAMP-activated catalytic subunit beta)
- PXMP2 (peroxisomal membrane protein 2)
- SLBP (stem-loop histone mRNA binding protein)
- SLC25A32 (solute carrier family 25 member 32)
- STEAP1 (STEAP family member 1)
- STK17A (serine/threonine kinase 17a)
- TGFB1 (transforming growth factor beta 1)
- THBS1 (thrombospondin 1)
- TRH (thyrotropin releasing hormone)
